# CRCGN016_MCF10A.WT.HP_24H:H01

Organism: Homo sapiens
Source: Harmonizome dataset Carcinogenome Chemical Perturbation Carcinogenicity Signatures
Set type: small molecule perturbation
Association: gene-small molecule perturbation associations by differential expression of gene following small molecule perturbation
Measurement: gene expression by L1000 assay

1-[2,2-dichloro-1-(4-ethylphenyl)ethyl]-4-ethylbenzene 102.48 um perturbation at 24 h in MCF10A.WT.HP (Carcinogenome)

Increased expression (7):
GARRE1, COMP, VGLL4, DCUN1D4, CNPY3, TPD52L2, ST3GAL5

Decreased expression (19):
- MSMO1 (methylsterol monooxygenase 1)
- ALDOC (aldolase, fructose-bisphosphate C)
- HSPA8 (heat shock protein family A (Hsp70) member 8)
- BID (BH3 interacting domain death agonist)
- CCDC86 (coiled-coil domain containing 86)
- RPIA (ribose 5-phosphate isomerase A)
- ECH1 (enoyl-CoA hydratase 1)
- PPP2R5E (protein phosphatase 2 regulatory subunit B'epsilon)
- ASAH1 (N-acylsphingosine amidohydrolase 1)
- HMGCS1 (3-hydroxy-3-methylglutaryl-CoA synthase 1)
- GDF15 (growth differentiation factor 15)
- FZD7 (frizzled class receptor 7)
- CREG1 (cellular repressor of E1A stimulated genes 1)
- HOXA4 (homeobox A4)
- HMGCR (3-hydroxy-3-methylglutaryl-CoA reductase)
- MAP4K4 (mitogen-activated protein kinase kinase kinase kinase 4)
- MAPKAPK3 (MAPK activated protein kinase 3)
- SERPINA1 (serpin family A member 1)
- ACLY (ATP citrate lyase)
